Gene set: Hspc Compartment Flt3-Itd Mir-155 GSE86526 1
Species: Mus musculus
Database: Enrichr library RNAseq Automatic GEO Signatures Mouse
Study: GSE86526
Set type: genes differentially expressed between conditions of a GEO RNA-seq study

Up-regulated or higher (249):
Gm7206, BC068281, Arhgap18, Ifi47, Nod1, Herc6, Ccl2, Tnfaip2, Nt5c3, Cmpk2, Gm13690, Zbp1, Zfp747, Lyz2, Slc2a6, Rpl14-ps1, Oasl2, Ifi204, Tgtp2, Mcl1, Edc3, Hspa1a, Plk2, Ager, Trim17,
Gm15501, H2-Q6, Tsc22d3, Gm7902, Gm4459, Slc25a22, Oas1g, Ms4a4c, Mreg, Dnajb1, Mid1, Ifi213, Nanp, Pnp2, Slfn1, Hpse, Nod2, Itga1, Serpinb6b, Palm, Gm4149, Cebpb, Cxcr4, Nrg1, Hpcal1,
Ifit1, Il27, Erdr1x, Pithd1, Rpl10a-ps1, Isyna1, Dennd1a, Tap1, Spata2, Smtnl2, Tor3a, Pcbp1, Nhej1, Dsp, Adrm1, Gna15, Rsad2, Arc, Rnf213, Atf3, Kif9, Mab21l3, Oasl1, Rps15a, Gm11353,
Fgfbp3, Pstpip2, Gm6480, Oas3, Cox8a, Gm14048, A530064D06RIK, Tnfrsf12a, Xlr3b, Eps8, Kat2b, Cxcl10, Psmb10, Slc4a8, Zfp382, Gm6043, Hspa1b, Zfp408, Cntf, Zfp991, Plac8, Csf2rb2, Cib1, Lilrb4a, Ltbr,
Zfand2a, Gm10076, Fbln1, Ap3s1-ps1, Utp23, Mx1, Irgm1, Rnf114, Oas2, Plxnd1, Ifih1, Pik3r6, Ifi208, Tnfrsf1a, Sec22c, Neo1, Sesn2, Itga5, Parp14, Litaf, Cebpd, Irf1, Dcp2, Gm7887, Gbp4,
Ccl4, Wnt4, C730034F03Rik, Irf7, Rabepk, Hsph1, Fam98c, Usp18, Amdhd2, Tagap, Diaph2, Polr1c, Slc38a2, Ncan, Arln, Lgals9, 1600014C10Rik, Epha1, Mybpc3, Ltbp2, Zfp58, Pde7b, Gm14276, Ms4a6b, Arhgap15,
Ncf2, Gm5537, Gm16464, Gapdhs, Gm9742, Gm15452, H2-Q5, Ncoa7, Gm16531, Ms4a6c, Ubc, BC051142, Gpr141, Slc26a1, Jmjd6, Ly6a2, Pik3r3, Gm6430, Gm5851, Prkcg, Ifi206, Adgrl3, Zbtb33, Cdc42ep4, Pnp,
Gm12185, Bbc3, Gadd45b, Cfb, Aldh16a1, Gm14749, Slc41a3, Spag4, Mxd1, Parp10, Mocos, C1galt1c1, Prss12, Gm8355, Icam1, Znfx1, Gm7008, Aopep, Hoxc4, Ak9, Tspan3, Rnh1, H2bc15, Eda, Zfp954,
Iigp1c, Dhtkd1, Srd5a3, D030056L22Rik, Zfp345, Hspe1, Slfn2, Gnat1, Ifit3, Oas1b, Iigp1, Chpt1, Arrdc4, Igtp, Csf2rb, Cystm1, Gbp6, Parp9, Synpo2, H2ac22, Gm12250, Tmem150c, Aldh1b1, Urb1, Bcl2l14,
Pcyt1a, Nuak2, Rasa4, Katnip, Tymp, Arl5b, Gm17334, Trappc9, Mx2, Dnajb13, Mid1ip1, Pi4k2a, Ifit2, Tnnt1, Epm2aip1, Asprv1, Xdh, Ifitm6, Atp1a3, Fbxl15, Ass1, Reep4, Gvin-ps4, Tmem184b

Down-regulated or lower (250):
Ccr10, Arfgap3, Arl6, Arrdc3, Arxes2, Atosa, Bcar3, Bhlha15, Bhlhe41, Cacna1h, Cacna1s, Camp, Ccs, Cd2, Cd28, Cd79a, Cd81, Cenpf, Chi3l1, Chst1, Chst10, Col20a1, Cpeb3, Creb3l2, Creld2,
Ctla4, Cyyr1, Dennd5b, Derl3, Dusp6, Eaf2, Ell2, Entpd1, Epcam, Ets1, Evc, Fcnb, Gimap3, Gja1, Gm13039, Gm15387, Gm15725, Gm1818, Gm3436, Gm45062, Gm8818, Golga4, Gpr55, Gspt2, Hid1,
Hsd11b1, Igha, Ighg1, Ighg2b, Ighg2c, Ighv1-12, Ighv1-15, Ighv1-18, Ighv1-19, Ighv1-22, Ighv1-25, Ighv1-26, Ighv1-33, Ighv1-34, Ighv1-36, Ighv1-4, Ighv1-42, Ighv1-47, Ighv1-49, Ighv1-5, Ighv1-50, Ighv1-52, Ighv1-53, Ighv1-54, Ighv1-58,
Ighv1-61, Ighv1-62-2, Ighv1-63, Ighv1-64, Ighv1-69, Ighv1-7, Ighv1-71, Ighv1-72, Ighv1-74, Ighv1-75, Ighv1-76, Ighv1-77, Ighv1-78, Ighv1-80, Ighv1-84, Ighv1-85, Ighv1-9, Ighv10-1, Ighv10-3, Ighv13-2, Ighv14-1, Ighv14-2, Ighv14-3, Ighv14-4, Ighv2-2,
Ighv2-3, Ighv2-4, Ighv2-5, Ighv2-9-1, Ighv3-1, Ighv3-4, Ighv3-6, Ighv3-8, Ighv5-12, Ighv5-16, Ighv5-17, Ighv5-4, Ighv5-6, Ighv5-9-1, Ighv6-3, Ighv6-6, Ighv7-1, Ighv8-12, Ighv8-8, Ighv9-2, Ighv9-4, Igkc, Igkv1-110, Igkv1-117, Igkv1-122,
Igkv1-133, Igkv1-135, Igkv1-88, Igkv10-96, Igkv12-38, Igkv12-41, Igkv12-44, Igkv12-46, Igkv12-98, Igkv13-84, Igkv14-100, Igkv14-111, Igkv15-103, Igkv16-104, Igkv17-121, Igkv17-127, Igkv19-93, Igkv2-109, Igkv2-112, Igkv2-137, Igkv3-1, Igkv3-10, Igkv3-12, Igkv3-2, Igkv3-4,
Igkv3-7, Igkv4-55, Igkv4-57-1, Igkv4-59, Igkv4-61, Igkv4-68, Igkv4-70, Igkv4-72, Igkv4-74, Igkv5-37, Igkv5-43, Igkv5-48, Igkv6-13, Igkv6-14, Igkv6-15, Igkv6-17, Igkv6-20, Igkv6-23, Igkv6-25, Igkv6-32, Igkv8-16, Igkv8-19, Igkv8-21, Igkv8-24, Igkv8-30,
Igkv9-120, Igkv9-124, Iglc1, Iglc2, Iglc3, Iglv1, Iglv3, Ikzf3, Irf4, Itgb2l, Itsn1, Jchain, Lax1, Lemd3, Lnx1, Lpar1, Ltf, Ly6d, Manea, Matcap2, Mmp8, Mmp9, Mmrn1, Mrpl39, Myo1h,
Mzb1, Nacc2, Neb, Ngp, Nmb, Nuggc, Oosp1, Pkhd1l1, Plpp5, Pls1, Pmpca, Pon3, Pou2af1, Prdm1, Prg2, Rabl3, Rapgef3, Rbm8a, Reln, Retnlg, Rhbdf1, Rnf185, Rpl36-ps12, Rps3a2, Rtf1,
S100a8, S100a9, Sdc1, Sdc4, Sel1l, Slc16a5, Slc3a2, Slpi, Smarca5-ps, Sspn, St6gal1, Tent5c, Tgfbr3l, Tmem154, Trib1, Trib2, Trp53inp1, Ttc1, Vcp-rs, Wdr35, Wipi1, Xbp1, Zfp105, Zfp658, Zhx2
